# CPC002 PC3 24H-pp 1-10.0

Organism: Homo sapiens
Source: Enrichr library LINCS L1000 Chem Pert
Set type: genes differentially expressed after treatment with a drug or compound
Resource: https://clue.io/

Up-regulated or higher (63):
- TCTA (T cell leukemia translocation altered)
- REEP5 (receptor accessory protein 5)
- FXN (frataxin)
- BHLHE40 (basic helix-loop-helix family member e40)
- CASC3 (CASC3 exon junction complex subunit)
- CASP6 (caspase 6)
- ATP6V0A2 (ATPase H+ transporting V0 subunit a2)
- AURKA (aurora kinase A)
- IGFBP6 (insulin like growth factor binding protein 6)
- NVL (nuclear VCP like)
- RETREG2 (reticulophagy regulator family member 2)
- AOX1 (aldehyde oxidase 1)
- CNTN2 (contactin 2)
- HAVCR1 (hepatitis A virus cellular receptor 1)
- CLDN18 (claudin 18)
- PRAF2 (PRA1 domain family member 2)
- ASCL3 (achaete-scute family bHLH transcription factor 3)
- PTMA (prothymosin alpha)
- TAOK2 (TAO kinase 2)
- RARB (retinoic acid receptor beta)
- CASP10 (caspase 10)
- BTF3P11 (basic transcription factor 3 pseudogene 11)
- FBXO11 (F-box protein 11)
- GABBR2 (gamma-aminobutyric acid type B receptor subunit 2)
- EIF1AX (eukaryotic translation initiation factor 1A X-linked)
- PRP4K (pre-mRNA processing factor kinase PRP4K)
- AMACR (alpha-methylacyl-CoA racemase)
- FRZB (frizzled related protein)
- NR0B1 (nuclear receptor subfamily 0 group B member 1)
- CTSE (cathepsin E)
- DTNA (dystrobrevin alpha)
- HDAC6 (histone deacetylase 6)
- WIPI1 (WD repeat domain, phosphoinositide interacting 1)
- CTNNAL1 (catenin alpha like 1)
- SMARCA4 (SWI/SNF related BAF chromatin remodeling complex subunit ATPase 4)
- CA4 (carbonic anhydrase 4)
- GRM4 (glutamate metabotropic receptor 4)
- DCUN1D4 (defective in cullin neddylation 1 domain containing 4)
- CLCNKB (chloride voltage-gated channel Kb)
- ESR1 (estrogen receptor 1)
- RSU1 (Ras suppressor protein 1)
- USP14 (ubiquitin specific peptidase 14)
- BTN2A1 (butyrophilin subfamily 2 member A1)
- ASMT (acetylserotonin O-methyltransferase)
- EPOR (erythropoietin receptor)
- PRPH (peripherin)
- PLPP3 (phospholipid phosphatase 3)
- RAE1 (ribonucleic acid export 1)
- CHODL (chondrolectin)
- HFE (homeostatic iron regulator)
- CENPN (centromere protein N)
- PAF1 (PAF1 component of Paf1/RNA polymerase II complex)
- QKI (QKI, KH domain containing RNA binding)
- CAPN10 (calpain 10)
- ACO2 (aconitase 2)
- AAK1 (AP2 associated kinase 1)
- PLS1 (plastin 1)
- COMMD4 (COMM domain containing 4)
- CRY2 (cryptochrome circadian regulator 2)
- CLIP1 (CAP-Gly domain containing linker protein 1)
- GTF2E2 (general transcription factor IIE subunit 2)
- CCDC144A (coiled-coil domain containing 144A)
- TIPARP (TCDD inducible poly(ADP-ribose) polymerase)

Down-regulated or lower (39):
SLC5A6, CDKN2D, GRN, CNIH1, DAXX, ESRRA, DRAM1, NR1H2, PTK2B, CUL4A, AKT1, RAI14, HMGCS1, GAPDH, SCRN1, ANXA11, GPR176, CTDP1, DYRK1B, AASS, CD207, RTL10, GTSE1, PPP6R1, HEMK1,
ANKRA2, RNMT, CYLC1, PRKCD, AQP1, IKBKE, ZNF862, BTD, ACYP2, STAT5B, PTPRC, CEP85, ADRB2, GDF10
